Organism: Rattus norvegicus
Source: Enrichr library TG GATES 2020
Set type: genes differentially expressed in rat or human cells and tissues after a compound
Resource: https://toxico.nibiohn.go.jp/english/

Genes (2568):
2610008E11Rikl, Aadat, Aamdc, Aarsd1, Aass, Aatf, Abat, Abca8a, Abcb11, Abcb1a, Abcc2, Abcc3, Abcc4, Abcc5, Abcc6, Abcc8, Abcc9, Abcd1, Abcf1, Abhd1, Abhd10, Abhd13, Abhd14b, Abhd5, Abi2,
Abitram, Ablim1, Ablim3, Abracl, Abraxas2, Abtb3, Acaca, Acad10, Acad11, Acad8, Acadm, Acads, Acadsb, Acadvl, Acat1, Acat2, Acbd4, Acer2, Acmsd, Acot1, Acot12, Acot2, Acot3, Acot4, Acot9,
Acox3, Acp1, Acp2, Acp3, Acp5, Acsl1, Acss3, Actg1, Actr1a, Actr6, Acvr1c, Acyp1, Adam2, Adap2, Adgra3, Adgrf5, Adgrg2, Adgrl1, Adgrl2, Adgrv1, Adh1c, Adh4, Adhfe1, Adi1, Adk,
Adnp, Adora2b, Adprm, Adra1b, Adtrp, Aebp2, Aen, Afg2b, Afg3l1, Afg3l2, Aftph, Aga, Agfg1, Aggf1, Agl, Agmat, Agmo, Agpat2, Agpat3, Agps, Agrn, Agtpbp1, Agtr1a, Agtrap, Agxt,
Agxt2, Ahsp, Aif1, Aimp1, Aimp2, Ajuba, Ak6, Akip1, Akr1a1, Akr1b15, Akr1b7, Akr1c1, Akr1c12, Akr1c19, Akr1c3, Akr1c3l1, Akr1c8, Akr7a3, Akt1s1, Aktip, Alas1, Albfm1, Aldh1a1, Aldh1a7, Aldh1l1,
Aldh1l2, Aldh2, Aldh5a1, Aldh6a1, Aldh7a1, Aldoa, Alg1, Alg12, Alg13, Alg8, Alkbh1, Alkbh2, Alkbh5, Alpl, Amh, Amn1, Amot, Ampd2, Anapc2, Anapc4, Ang, Angptl4, Ankrd40, Ano7, Anp32a,
Anp32b, Anp32e, Antxr2, Anxa2, Anxa3, Anxa4, Anxa5, Anxa7, Dao, Ap1s3, Ap3m1, Ap5s1, Apex1, Aplnr, Apmap, Apoa4, Apoa5, Apoc2, Apoc4, Apol7a, Apol9a, Apom, Apon, App, Appbp2,
Appl1, Aqp7, Arap1, Arap2, Arf5, Arf6, Por, Arfrp1, Arhgap11a, Arhgap18, Arhgdia, Arhgef28, Arhgef7, Arid4b, Arih1, Arih2, Arl15, Arl4a, Arl6, Arl6ip1, Arl6ip4, Armc9, Arpc5l, Arpp19, Arrdc3,
Arsa, Arsb, As3mt, Asah1, Asah2, Asap2, Asb5, Asf1a, Asgr1, Asgr2, Asl, Asns, Aspdh, Aspg, Aspm, Atad3a, Atf7ip, Atg101, Atoh8, Atosa, Atosb, Atp10d, Atp11a, Atp2a2, Atp2b2,
Atp2c1, Atp5if1, Atp6v1c1, Atp6v1d, Atp6v1f, Atp6v1h, Atp8a1, Atr, Atrn, Atxn7, Atxn7l1, Aurka, Aurkb, Avl9, Avpi1, Avpr1a, Azgp1, Azin1, B2m, B3gnt2, B4galt5, Baat, Babam1, Bag1, Bag3,
Bambi, Banf1, Bap1, Bbox1, Bbs2, Bbs5, Bcap29, Bcat2, Bche, Bckdha, Bcl2l14, Bcl6, Bcl6b, Bclaf3, Bdh1, Bdp1, Bex2, Bex3, Bfar, Bhlhe40, Birc5, Bkgd, Bloc1s2, Bltp1, Bmal1,
Bmf, Bod1, Bola3, Bop1, Bphl, Bptf, Brcc3-ps7, Brd4, Brix1, Bspry, Btbd10, Btbd3, Btd, Btg1, Btg2, Btg3, Btrc, Bub1, Bub3, Bud23, Bysl, Bzw1, C10h17orf58, C11h21orf91, C13h1orf115,
C18h18orf54, C1h10orf143, C1h11orf24, C1h19orf12, C1qa, C1qbp, C1qc, C1rl, C1S1, C20h6orf136, C2cd2, C2cd2l, C2h5orf22, C3h9orf78, C5h1orf50, C5l1, C7h8orf33, C8a, C8b, C8g, Ca2, Ca3, Ca5a, Ca8, Cab39,
Cab39l, Cabcoco1, Cacna1d, Cacul1, Cadps2, Calcrl, Calr, Calr3, Camkmt, Camsap2, Camta1, Cant1, Caprin1, Card19, Carhsp1, Cars2, Cask, Casp6, Cavin2, CBM2, Cbx5, Cc2d1b, Ccar1, Ccdc107, Ccdc120,
Ccdc124, Ccdc149, Ccdc167, Ccdc25, Ccdc28b, Ccdc34, Ccdc43, Ccdc51, Ccdc66, Ccdc68, Ccdc86, Ccdc92, Ccdc93, Ccl5, Ccm2, Ccna2, Ccnb1, Ccnc, Ccnd1, Ccne2, Ccng1, Ccng2, Ccnk, Ccnl2, Ccpg1,
Cct2, Cct3, Cct4, Cct5, Cct6a, Cct7, Cct8, Cd14, Cd163, Cd24, Cd276, Cd302, Cd44, Cd46, Cd59b, Cd5l, Cd68, Cd82, Cdc16, Cdc23, Cdc34, Cdc37, Cdc42se1, Cdc45, Cdc50b,
Cdca7, Cdca8, Cdip1, Cdipt, Cdk20, Cdkl2, Cdkn1a, Cdkn3, Cdo1, Cdpf1, Cdr2, Cdt1, Cdyl, Ceacam1, Cebpz, Cela1, Celf5, Cenpk, Cenpn, Cenpq, Cep152, Cep19, Cep20, Cep41, Cep57l1,
Cep68, Cep70, Cep76, Cers5, Cers6, Ces1d, Ces1e, Cfhr1, Cfhr4, Cflar, Cgn, Cgnl1, Cgref1, Cgrrf1, Chaf1a, Chek1, Chek2, Chka, Chlsn, Chmp1b, Chmp6, Chordc1, Chpf, Chpt1, Ciao1,
Ciao2b, Cibar1, Cidea, Cidec, Cimap1b, Cinp, Cirbp, Cisd2, Cited2, Ciz1, Cks2, Clcn3, Clcn5, Cldn10, Cldn14, Cldn25, Clec14a, Clec4f, Clk2, Cln3, Clpp, Clpx, Cmas, Cmss1, Cmtm6,
Cnih4, Cnksr3, Cnn3, Cnnm3, Cnot9, Coa3, Coa5, Coasy, Cog4, Col18a1, Col1a1, Commd2, Comp, Comtd1, Cops3, Cops7a, Coq10a, Coq10b, Coq3, Coq5, Coq8a, Corin, Coro2a, Cox14, Cox15,
Cpb2, Cpox, Cpped1, Cpq, Cpsf2, Cpsf6, Cpt1a, Cptp, Cr1l, Creb3, Creb3l2, Crebrf, Crem, Crip2, Crot, CRXOS, Crybg2, Cryl1, Csad, Csnk1g3, Csrp1, Csrp2, Cstf2, Cstf3, Ctdsp2,
Ctdspl, Ctf1, Ctps1, Ctsa, Ctsh, Ctsl, Cttn, Ctu2, Cutc, Cux1, Cwc15, Cxadr, Cxcl10, Cxcl11, Cxcl12, Cxcl13, Cxhxorf38, Cxxc1, Cxxc5, Cyb561, Cyb5r3, Cybb, Cyfip2, Cyp1a1, Cyp1a2,
Cyp20a1, Cyp26b1, Cyp2a2, Cyp2d3, Cyp2d4, Cyp2j10, Cyp2j3, Cyp2t1, Cyp39a1, Cyp3a9, Cyp4a8, Cyp4f4, Cyp4v3, Cyp7a1, Cyp8b1, Cyria, Cystm1, Cyth2, Dab1, Dab2ip, Dazap1, Dbndd2, Dbp, Dcaf11, Dcaf17,
Dcaf8, Dcakd, Dck, Dclre1b, Dcn, Dctn6, Dctpp1, Dcun1d5, Dcxr, Ddc, Ddi2, Ddias, Ddit3, Ddx1, Ddx10, Ddx18, Ddx19b, Ddx20, Ddx21, Ddx27, Ddx39a, Ddx52, Ddx59, Decr1, Decr2,
Dennd2d, Deptor, Desi1, Det1, Dgkq, Dguok, Dhps, Dhrs1, Dhrs4, Dhrs7, Dhrs7b, Dhtkd1, Dhx16, Dhx30, Dhx37, Dhx58, Diablo, Dimt1, Dipk2a, Disp1, Dkc1, Dlc1, Dlgap1, Dlgap4, Dmac2l,
Dmgdh, Dnaaf5, Dnaaf9, Dnaja2, Dnajb9, Dnajc10, Dnajc15, Dnajc2, Dnase1l3, Dnm1l, Dnph1, Donson, Dpcd, Dpf2, Dph3, Dph5, Dph6, Dpp4, Dpp7, Dpp8, Dpy19l1, Dpy19l3, Dpy30, Dpyd, Dpys,
Drgx, Dsc2, Dspp, Dstl1, Dtwd1, Dtymk, Duoxa1, Dus4l, Dusp1, Dusp10, Dusp19, Dut, Dync2li1, Dynll2, DYNLT1A, Dyrk2, E2f1, E2f5, Ece1, Ech1, Echdc2, Echdc3, Ect2, Edem1, Ednra,
Eef1akmt1, Eef1akmt2, Eef1b2, Eef1d, Eef1e1, Eef1g, Efcab7, Efna1, Efna5, Ehd3, Ehd4, Lbp, Ehhadh, Eid1, Eif1-ps3, Eif1ax, Eif2a, Eif2b1, Eif2b2, Eif2b3, Eif2s1, Eif2s2, Eif3b, Eif3d, Eif3f, Eif3g,
Eif3i, EIF3J1, Eif3k, Eif3l, Eif3m, Eif4a3, Eif4e2, Eif4ebp3, Eif5a, Elapor1, Elmo3, Eloa, Elovl1, Elovl5, Elovl6, Elp5, Elp6, Emc6, Emc7, Emc8, Emc9, Emg1, Emp1, Enc1, Enoph1,
Enpp1, Enpp2, Enpp3, Entpd5, Eny2, Epb41l1, Epcam, Ephb6, Ephx1, Ephx2, Epm2aip1, Eps8l2, Erbb3, Ercc1, Ergic1, Ermard, Ero1b, Erp29, Erp44, Esf1, Esrra, Etf1, Etfdh, Etfrf1, Ethe1,
Etnk2, Evc, Exoc3l2, Exoc5, Exog, Exosc1, Exosc8, Exosc9, Extl1, Ezr, F12, F5, F9, Faap20, Fabp12, Fabp2, Fabp7, Fads3, Fah, Fahd1, Fam110a, Fam117b, Fam120b, Fam13a, Fam13c,
Fam151b, Fam167b, Fam171b, Fam174c, Fam216a, Fam3a, Fam3c, Fam76a, Fam89a, Fam89b, Fam98a, Fam98b-ps1, Farp2, Farsb, Fastkd2, Fastkd5, Fat1, Fbxl17l1, Fbxl20, Fbxl4, Fbxl5, Fbxo27, Fbxo30, Fbxo46, Fbxo5,
Fbxw8, Fcf1, Fcgr3a, Fcna, Fdft1, Fdps, Fdx2, Fech, Fem1b, Fen1, Fgf21, Fgfr3, Fgfr4, Fggy, Fgl1, Fgr, Fhip1b, Fhit, Fhl2, Fibin, Fip1l1, Fkbp11, Fkbp2, Fkbp5, Flvcr2,
Flywch2, Fmo4, Fndc3b, Fndc4, Fnip2, Fnta, Foxh1, Foxo1, Fpgs, Frat2, Fsd1l, Fstl3, Ftcd, Ftsj3, Fubp1, Fundc2, Fxr1, Fxyd1, Fyb1, Fzd4, Fzr1, G0s2, G6pc3, Gab1, Gabarapl1,
Gadd45a, Galnt11, Ganab, Gar1, Gart, Gas2l1, Gas5, Gatad2a, Gatc, Gatd3a, Gatm, Gbp2, Gca, Gcdh, Gcgr, Gchfr, Gck, Gckr, Gclc, Gclm, Gcnt2, Gdap2, Gde1, Gdf15, Gemin8,
Get3, Get4, Ggct, Ggh, Ggta1, Ghrl, Gimap4, Gin1, Ginm1, Gins1, Gins4, Gjb1, Gla, Glrx2, Glrx3, Gls2, Glt8d1, Glt8d2, Glyctk, GM11808, GM20498, GM50478, GM7935, Gmcl1, Gmfb,
Gmnn, Gmppb, Gna12, Gnai3, Gnat1, Gnat3, Gnb1, Gnl2, Gnl3, Gnmt, Golt1a, Golt1b, Gorab, Gpat4, Gpatch11, Gpatch4, Gphn, Gpld1, Gpn1, Gpr146, Gpr15lg, Gprasp2, Gprc5c, Gps1, Gpt,
Gpt2, Gpx2, Gpx7, Gramd2b, Grb7, Grm8, Grpel2, Grtp1, Gsap, Gsdmd, Gss, Gstcd, Gsta3, Gstm3, Gstm4, Gstm7, Gstp1, Gstp3, Gstt1, Gstz1, Gtf2f1, Gtf2f2, Gtf2h1, Gtf3a, Gtpbp4,
Gtse1, Gucd1, Gucy1b2, Gucy2c, Guk1, Gulo, Gyg1, Gys2, Gzma, H19, H1f0, H2AW, H3c1, H6pd, Hacd1, Hacl1, Hamp, Harbi1, Hars1, Hars2, Hat1, Haus4, Haus6, Hbs1l, Hccs,
Hcfc2, Hdac1, Hdc, Hdhd2, Heatr1, Heatr4, Hebp1, Hebp2, Heca, Hexd, Hexim1, Hgd, Hgfac, Hgsnat, Hid1, Higd1a, Hlcs, Hmgcr, Hmgcs2, Hmgn3, Hmmr, Hmox1, Hnrnpa1, Hnrnpa2b1, Hnrnpdl,
Hnrnph1, Hoga1, Hook1, Hpf1, Hps3, Hpse, Hscb, Hsd11b1, Hsd17b10, Hsd17b4, Hsd17b7, Hsd3b7, Hsf1, Hsp90ab1, Hspa14, Hspa4l, Hspb1, Hspb6, Hspb8, Hspbap1, Hspbp1, Hspd1, Hsph1, Htatip2, Htra1,
Hyal3, Hycc2, Hykk, Hyou1, Ibtk, Ica1, Icam1, Icoslg, Id1, Id4, Idh2, Idi1, Ier2, Ifi30, Ifi35, Ifit1, Ifit2, Ifitm3, Ifrd1, Ifrd2, Ift25, Ift46, Ift52, Ift74, Ift80,
Iftap, Igf2bp3, Igf2r, Igfals, Igfbp2, Igfbp4, Igtp, Ikbip, Il11ra1, Il13ra2, Il17ra, Il18bp, Il1r1, Il1rap, Il6r, Il6st, Impact, Impdh2, Inhba, Inhbc, Inhbe, Inip, Inmt, Ino80b, Ino80c,
Insig2, Ints13, Ints14, Ints2, Ipmk, Ipo11, Ipo13, Ipo4, Ipo5, Ipo7, Ipp, Iqgap2, Irak1bp1, Irf2bpl, Irf3, Irf7, Irf9, Irgm2, Irs2, Irs3, Irx1, Isg15, Isoc1, Isoc2a, Ist1,
Itga6, Itga7, Itgal, Itgav, Itgb1, Itgb1bp1, Itgb3bp, Itih1, Itih3, Itih4, Itpr1, Itpr2, Itsn2, Ivd, Ivns1abp, Jagn1, Jcad, Jmjd6, Jmjd8, Josd2, Jpt1, Jund, Kank1, Kat14, Kat2a,
Kat2b, Kat6a, Katna1, Katnbl1, Kazn, Kcmf1, Kctd11, Kctd3, Kctd9, Kdelr3, Kdm5c, Kdm7a, Kdr, Kgd4, Khnyn, Kiaa0040, Kif11, Kif16b, Kif20a, Kif20b, Kif22, Kif3a, Kif5b, Kifap3, Kifc1,
Kifc3, KIS2, Klf10, Klf12, Klf6, Klf9, Klhl7, Klhl9, Klkb1, Kng2, Kpnb1, Krabd3, Krr1, Krt18, Krt87, Kyat3, Kynu, L3mbtl2, Lama3, Lama5, Lancl1, Large1, Larp7, Las1l, Lats1,
Cdk1, Ldhb, Lect2, Lepr, Letm2, Lgals2, Lgals3, Lgals9, Lgalsl, Lgsn, Lhpp, Lima1, Limk2, Lims2, Lin7a, Lin9, Lipc, Llph, Lmf1, Lmna, Lmo7, LOC100365089, LOC100909491, LOC100909928, LOC100910424,
LOC100910973, LOC100911030, LOC100911038, LOC100911534, LOC100911553, LOC100911946, LOC100911990, LOC100912002, LOC100912041, LOC100912167, LOC102546572, LOC102547700, LOC102548944, LOC102549726, LOC102550606, LOC102552369, LOC102554026, LOC102554403, LOC102554630, LOC102555400, LOC102556004, LOC102557498, LOC501038, LOC684841, Lonp2,
Lox, Loxl2, Lpin1, Lpl, Lratd2, Lrp1, Lrp2, Lrp3, Lrp5, Lrrc42, Lrrc51, Lrrc59, Lrrfip1, Lrtm2, Lsg1, Lsm12, Lsm3, Lsm8, Ltbp4, Lto1, Ltv1, Luc7l1, Lurap1l, Ly6e, Ly75,
Ly96, Lyar, Lyplal1, Lyrm2, Lyrm9, Lysmd2, Lyst, Lztfl1, Macrod1, Mad2l1, Mad2l2, Maf1, Maff, Magee1, Magix, Magt1, Mak16, Malsu1, Man1a1, Man2b1, Man2c1, Manba, Map1lc3a, Map3k14, Map3k6,
Map7d1, Mapre1, Masp2, Mat1a, Mbd1, Mbd2, Mbd3l1, Mbl1, Mbnl2, Mbnl3, Mbp, Mbtd1, Mbtps2, Mccc1, Mccc2, MCHM2, Mcm3, Mcm4, Mcm5, Mcm6, Mcm7, Mcpt1, Mcrip2, Mcur1, Mdfic,
Mdh1, Mdm2, Mdn1, Me1, Me2, Med1, Med10, Med13, Med30, Melk, Meox2, Mesd, Mettl13, Mettl26, METTL7A1, Mex3b, Mfge8, Mfhas1, Mgam, Mgat2, Mgat4b, Mgll, Mgme1, Mgp, Mgst2,
Mib2, Mical2, Mief1, Mif, Mims1, Mims2, Mindy3, Miox, Mipol1, Mix23, Mkks, Mlec, Mlf2, Mlxipl, Mmachc, Mmd, Mmd2, Mmgt2, Mmp12, Mmp2, Mmrn2, Mms22l, Mmut, Mnat1, Morc4,
Morf4l2, Mpeg1, Mphosph10, Mphosph6, Mpnd, Mppe1, Mpv17l, Mpv17l2, Mreg, Mrm3, Mrpl1, Mrpl12, Mrpl13, Mrpl19, Mrpl21, Mrpl24, Mrpl35, Mrpl38, Mrpl39, Mrpl44, Mrpl45, Mrpl46, Mrpl47, Mrpl49, Mrpl53,
Mrpl55, Mrps18b, Mrps18c, Mrps2, Mrps22, Mrps30, Mrps31, Mrps7, Mrrf, Mrto4, Ms4a6a, Msi2, Msmo1, Msra, Msrb2, Msrb3, Mt2, Mtap, Mterf3, Mtmr2, Mtmr7, Mtpap, Mtpn, Mup4l1, MUP8,
Mvb12a, Mvd, Mx2, Myadm, Mybbp1a, Mybl1, Myc, Myh10, Dtnb, Myl12a, Mylk, Myo1b, Myo1d, Myo5a, Myo5b, Myo9b, Mysm1, N4bp2, N4bp2l1, Naa12, Naa15, Naa20, Naa40, Nab1, Nabp1,
Nacc2, Naga, Nap1l1, Nars1, Nasp, NAT8F6, Nat9, Ncapd3, Ncapg2, Ncaph2, Ncbp1, Ncbp3, Ncdn, Nceh1, Nck2, Ndc1, Nde1, Ndrg2, Ndst1, Ndst2, Ndufaf1, Ndufaf4, Ndufaf5, Ndufaf7, Ndufs7,
Nectin1, Nectin2, Nectin3, Cdk8, Nefl, Nefm, Nek6, Neu2, Neurl3, Nfatc1, Nfe2l2, Nfia, Nfib, Nfil3, Nfkbiz, Ngdn, Nhej1, Nherf2, Nifk, Nim1k, Nip7, Nipal2, Nipsnap1, Nipsnap3b, Nit2,
Nlk, Nmd3, Nme1, Nme2, Nme6, Nmt2, Nnmt, Nnt, Nob1, Noc2l, Noc4l, Noct, Nol11, Nol12, Nol6, Nol8, Nol9, Nolc1, Nop14, Nop16, Nop2, Nop56, Nop58, Nop9, Nopchap1,
Nostrin, Nox4, Npas2, Slc66a2, Npdc1, Nr1d2, Nr1i3, Nr2c1, Nr3c1, Nr3c2, Nrbp2, Nrcam, Nrep, Nrg1, Nsa2, Nsd1, Nsd3, Nsf, Nsmce2, Nsun2, Nsun5, Nt5c3b, Nt5e, Nubp2, Nucb2,
Nucleolin, Nudcd1, Nudcd2, NUDT10, Nudt5, Nudt9, Nup153, Nup205, Nup43, Nup58, Nup85, Nup93, Nupr1, Nus1, Nusap1, Nvl, Nxpe2, Nxt1, Oaf, Oas1a, Oasl2, Obp3, Ociad2, Odc1, Odf2l,
Ogfod1, Ola1, Olr59, Onecut2, Oplah, Opn3, Orc4, Omd, Orm1, Osgepl1, Osgin1, Osgin2, Otc, Otud4, Otud6b, P2rx7, P2ry2, Pa2g4, Pabpc1l2a, Pabpc4, Pacrgl, Pacsin2, Pafah1b1, Pafah1b2, Pafah1b3, Paip1,
Pak1, Pak1ip1, Pald1, Palm2akap2, Pals2, Paox, Papss1, Papss2, Paqr9, Parp6, Parva, Patl1, Paxx, Pbdc1, Pbk, Pbxip1, Pcbp3, Pcca, Pccb, Pced1b, Pcgf5, Pcgf6, Pclaf, Pcmt1, Pcmtd1,
Pcmtd2, Pcna, Pcnp, Pcnx4, Pcsk6, Pdcd10, Pdcd11, Pdcd2l, Pdcd4, Pdcd6ip, Pdcl3, Pde5a, Pde6d, Pde8a, Pdgfrb, Pdhx, Pdia4, Pdia6, Pdk1, Pdk2, Pdk4, Pdlim1, Pdp1, Pdxdc1, Pdzrn3,
Pecam1, Pef1, Peli2, Pelo, Perp, Pes1, Pex11a, Pex19, Pex5, Pfdn1, Pfdn2, Pfdn4, Pfkfb1, Pgam5, Pgp, Pgrmc2, Pgs1, Phc1, Phf19, Phf20, Phf20l1, Phf6, Phf8, Phgdh, Phkb,
Phlda2, Phtf1, Phyhd1, Pi4k2b, Pick1, Pigc, Pigl, Pigs, Pik3c2g, Pik3c3, Pin1, Pink1, Pinx1, Pip4p2, Pitrm1, Pkia, Pklr, Pkp2, Pla2g12a, Pla2g4a, Plaa, Plau, Plcb1, Plcb3, Plce1,
Plcxd2, Pld3, Pld4, Plek2, Plekhb1, Plekhf1, Plgrkt, Plin2, Plin3, Plk2, Pln, Plpp2, Plpp3, Plrg1, Plvap, Pm20d2, Pmm1, Pmm2, Pms1, Pnisr, Pnkd, Pnma1, Pno1, Pnrc1, Poglut2,
Polb, Pold2, Polg2, Polr1a, Polr1b, Rpa2, Polr1c, Polr1d, Polr1e, Polr1f, Polr2e, Polr2k, Polr2m, Polr3c, Polr3g, Pon3, Pop4, Pop7, Popdc2, Poteml2, Ppa2, Ppan, Ppard, Ppic, Ppid, Ppie,
Ppif, Ppih, Ppil1, Ppil3, Ppl, Ppm1g, Ppm1k, Ppp1r12a, Ppp1r15b, Ppp1r36, Ppp1r3b, Ppp1r7, Ppp2ca, Ppp2cb, Ppp2r1b, Ppp2r2a, Ppp2r2d, Ppp4r3a, Ppp4r3b, Pprc1, Pptc7, Prcd, Prcp, PRDX2-PS2, Prdx6-ps2,
Prelid3b, Prepl, Prex1, Prkaa1, Prkaca, Prkar1a, Prkch, Prkcz, Prkx, Prmt2, Prmt3, Prmt5, Prmt7, Proc, Procr, Prodh1, Prodh2, Prpf18, Prpf38a, Prpsap2, Prr15, Prr5, Prrt4, PRSS43, Prtg,
Prune1, Psen2, Psmb9, Psmc2, Psmc4, Psmd12, Psmd13, Psmd5, Psmd6, Psme4, Psmg2, Psmg3, Psmg4, Pspc1, Pstk, Pter, Ptgfrn, Ptgis, Ptgr1, Pth1r, Ptk2b, Ptpn21, Ptpn4, Ptprb, Ptprd,
Ptprf, Ptprj, Ptprk, Ptprm, Ptprs, Ptrh2, Ptrhd1, Pus1, Pus3, Pvr, Pxdc1, Pxmp2, Pxylp1, Pycr2, Qprt, Qrsl1, Qtrt1, R3hdm1, R3hdm2, Rab18, Rab21, Rab24, Rab30, Rab3d, Rab40b,
Rabep1, Rabepk, Rabggtb, Racgap1, Rad17, Rad18, Rad51c, Rae1, Rai14, Rala, Ralgapa1, Rangrf, Rapgef4, Raph1, Rarres1, Rars1, Rasl11b, Rbbp7, Rbbp8, Rbck1, Rbis, Rbks, Rbl1, Rbl2, Rbm17,
Rbm34, Rbm39, Rbm42, Rbm5, Rbm8a, Rbp7, Rbpms, Rbx1, Rcan2, Rcbtb1, Rcbtb2, Rcc2, Rcn2, Rcsd1, Rdh5, Recql5, Reep3, Rell1, Rem2, Reps1, Rere, Rex1bd, Rexo2, Rfc3, Rfc4,
Rfwd3, Rgs3, Rgs5, Rhbdd3, Rhbdf1, Rhob, Rhobtb3, Rhoc, Ribc1, Rig1, Rint1, Riok1, Riok2, Riok3, Riox1, Riox2, Ripply1, Rmdn2, Rmnd1, Rmp24, Rnase1l2, Rnase4, Rnaseh2a, Rnaseh2c, Rnf125,
Rnf138, Rnf144a, Rnf168, Rnf20, Rnf213, Rnf25, Rnf31, Rnf39, Rnf8, Rnft1, Rnls, Rock2, Rogdi, Rpf2, Rpl11, Rpl13a, Rpl14, Rpl18, Rpl18a, Rpl19, Rpl22, Rpl23, Rpl23a, Rpl26l1, Rpl27a,
Rpl37a, Rpl4, Rpl6, Rplp0, Rplp2, Rpp14, Rpp38, Rpp40, Rps11, Rps15, Rps15a, Rps16, Rps23, Rps24, Rps3, RPS4L, Rps5, Rps6kb1, Rps8, Rragd, Rrm1, Rrp1, Rrp12, Rrp15, Rrp1b,
Rrp8, Rrp9, Rsbn1, Rsrp1, RT1-CE5, RT1-S3, Rtca, Rtcb, Rtel1, Rtn4, Rtn4ip1, Rtp4, Ruvbl1, Ruvbl2, Rxra, Rybp, S100a10, S100a6, S100a8, S1pr1, Sack1h, Sardh, Sars1, Sass6, Sat2,
Saxo6, Sbf2, Sbk1, Scamp5, Scarb2, Scd, Scfd2, Scn1b, Scnm1, SCPRO2, Scrn1, Scyl2, Scyl3, Sdad1, Sdc2, Sdcbp, Sdf2l1, Sdr39u1, Sds, Sec13, Sec16b, Sec22a, Sec63, Sel1l, Selenon,
Selenop, Sema4g, Senp3, Serpina11, Serpina3n, Serpina4, Serpina7, Serpinb6a, Serpinf2, Serping1, Sesn1, Sesn3, Sestd1, Setd4, Setd5, Setd7, Sez6, Sf3a3, Sfrp1, Sft2d2, Sfxn5, Sgcb, Sgpl1, Sh2b3, Sh3bgrl,
Sh3bp4, Sh3bp5, Sh3gl3, Sh3glb1, Sh3yl1, Shcbp1, Shf, Shkbp1, Shld2, Shpk, Shq1, Sigirr, Sik2, Sike1, Sil1, Sin3b, Siral2, Sirt7, Skil, Slain2, Slbp, Slc10a1, Slc13a3, Slc13a4, Slc16a10,
Slc16a13, Slc16a6, Slc16a7, Slc17a3, Slc17a4, Mtx1, Slc19a2, Slc1a2, Slc1a6, Slc20a1, Slc22a15, Slc22a17, Slc22a23, Slc22a30, Slc22a4, Slc22a8, Slc23a2, Slc25a12, Slc25a13, Slc25a16, Slc25a21, Slc25a23, Slc25a24, Slc25a28, Slc25a3,
Slc25a33, Slc25a4, Slc25a48, Slc27a5, Slc2a5, Slc30a10, Slc31a2, Slc33a1, Slc35e3, Slc37a4, Slc38a3, Slc39a10, Slc39a4, Slc39a6, Slc3a2, Slc41a2, Slc43a1, Slc45a3, Slc46a1, Slc46a3, Slc49a4, Slc4a1ap, Slc60a2a, Slc66a3, Slc67a2,
Slc6a13, Slc6a4, Slc6a9, Slco1a1, Slco1a6, Slco1b2, Slco2a1, Slco2b1, Slfn3, Slfn5, Slirp, Sltm, Smad2, Smad5, Smarca2, Smarca4, Smarca5, Smarcad1, Smarcal1, Smarcb1, Smc2, Smc4, Smc5, Smco4, Smg5,
Smim1, Smim11, Smim14, Smim22, Smn1, Smoc1, Smpd3, Smpdl3b, Smtnl2, Smyd2, Smyd5, Snap29, Snrpa1, Snrpd2, Snrpd3, Snrpf, Snx10, Snx16, Snx24, Snx5, Snx7, Soat1, Socs2, Xdh, Sorl1,
Sox17, Spa17, Spag9, Spata13, Spata6, Spata7, Spats2, Spc24, Spc25, Spdl1, Spg7, Spin2b, Spin4, Spink1, Spint1, Spire1, Sppl2a, Spsb1, Spsb3, Spsb4, Sptbn1, Sptlc2, Sptssa, Sqle, Srd5a3,
Srek1, Srfbp1, Sri, Srp19, Srpk1, Srrd, Srsf6, Srsf9, Srxn1, Ssu72, St3gal1, St6gal1, St6galnac3, St8sia1, St8sia3, Stac3, Stard13, Stat1, Steap3, Stip1, Stk24, Stk4, Strn, Stx2, Styxl1,
Sub1, Suclg2, Sugct, Sugt1, Sult1a1, Sult1c2a, Sult1c3, Dst, Sult2a6, Suox, Supt20h, SUPT3, Surf4, Suv39h2, Svil, Svip, Syap1, Sybu, Sync, Syncrip, Syne1, Syne2, Synpo, Sys1, Szrd1,
Tacc2, Tada1, Taf1c, Taf1d, Taf2, Taf4b, Tamm41, Tarbp2, Tardbp, Tars3, Tasor2, Tatdn2, Tbc1d1, Tbc1d8, Tbccd1, Tbcel, Tbl1x, Tbl1xr1, Tbl3, Tbrg4, Tc2n, Tceal1, Tceal9, Tcf19, Tcf7l2,
Tcfl5, Tchp, Tcirg1, Tcp1, Tcp11l2, TCPM1, Tdrd3, Tek, Tex10, Tex2, Tex30, Tfb1m, Tfcp2, Tfdp2, Tfec, Tff3, Tfpt, Tfr2, Tfrc, Tgif1, Tgm1, Thap12, Them4, Them7, Thg1l,
Thnsl1, Thoc1, Thoc5, Thoc6, Thoc7, Thop1, Thrap3, Thrb, Thumpd3, Cd7, Thyn1, Tifa, Timcc, Timeless, Timm17a, Timm21, Timm8a1, Timm9, Tinf2, Tiprl, Tjp2, Tk1, Tkfc, Tlcd1, Tlcd3a,
Tle2, Tm7sf2, Tm9sf3, Tma16, Tmbim7, Tmco6, Tmem106b, Tmem120a, Tmem123, Tmem126a, Tmem127, Tmem135, Tmem140, Tmem144, Tmem147, Tmem14a, Tmem161b, Tmem163, Tmem176a, Tmem176b, Tmem179b, Tmem184c, Tmem219, Tmem245, Tmem256,
Tmem41a, Tmem47, Tmx1, Tnfaip2, Tnfrsf12a, Tnfrsf21, Tnfrsf9, Tnpo1, Tob2, Tom1l1, Tom1l2, Tomm20, Tomm5, Tomm6, Tomm70, Top2a, Top2b, Tp53i11, Tp53inp1, Tp53inp2, Tpd52, Tpd52l2, Tpgs2, Tpi1, Tpm3,
Tpmt, Tprn, Traf6, Trak1, Trappc13, Trappc4, Trim2, Trim24, Trim28, Trim32, TRIM34B, Trim35, Trim41, Trim5, Trip10, Trip12, Trip4, Trip6, Trit1, Trmt10a, Trmt10b, Trmt1l, Trmt6, Trmt61a, Trub1,
Tsc22d1, Tsc22d2, Tsc22d4, Tsen2, Tsen54, Tsku, Tspan33, Tspan6, Tspan8, Tspo, Tsr1, Ttc1, Ttc28, Ttc36, Ttc7a, Ttc9c, Ttpa, Tubb4b, Tubb5, Tubb6, Tubg1, Tubgcp2, Tusc3, Tut7, Twf2,
Twsg1, Txnrd1, Tyms, Tysnd1, U2af1, U2af1l4, Uba5, Uba6, Uba7, Ubac1, Ube2c, Ube2f, Ube2g2, Ube2h, Ube2k, Ube2m, Ube2t, Ube2v2, Ube3al1, Ubfd1, Ubqln2, Ubr2, Ubr3, Ubtf, Uchl3,
Uck2, Ufd1, Ufl1, Ugdh, Ugt2b1, Ugt2b34l1, Ugt2b7, Uhrf1, Ulk1, Ulk2, Umps, Unc45a, Unc5cl, Uri1, Uroc1, Usf3, Usp1, Usp10, Usp14, Usp3, Usp46, Usp6nl, Usp9x, Uspl1, Utp14a,
Utp15, Utp18, Utp25, Utp4, Uxt, Vamp4, Vasn, Vcf2, Vdac2, Vegfa, Veph1, Vma12, Vnn1, Vps35, Vps36, Vps37a, Vps37b, Vps45, Vtn, Vwa8, Vxn, Wapl, Washc4, Wasl, Wbp1l,
Wbp4, Wdr12, Wdr3, Wdr31, Wdr43, Wdr46, Wdr74, Wdr75, Wdr91, Wdtc1, Wee1, Wfdc1, Wipi1, Wnk1, Wwc3, Xcl1, Xkr8, Xpnpep3, Xpo1, Xpo4, Xrcc5, Xtbd1, Xylb, Xylt2, Yars2,
Ydjc, Yeats4, Yipf2, Ypel3, Ywhab, Ywhag, Ywhah, Ywhaq-ps1, Ywhaz, Zbed3, Zbtb43, Zbtb7a, Zc2hc1a, Zc3h14, Zc3h15, Zc3h8, Zcchc10, Zcchc24, Zcrb1, Zdhhc13, Zdhhc2, Zdhhc23, Zdhhc9, Zfand2a, Zfas1,
Zfp202, Zfp213, Zfp266, Zfp330, Zfp367, Zfp511, Zfp512, Zfp518a, Zfp593, Zfp612, Zfp622, Zfp639, Zfp664, Zfp688, Zfp703, Zfp955a, Zfr, Zfyve21, Zhx2, Zkscan1, Zmat3, Zmiz2, Zmym1, ZNF35, Zng1a,
Znhit3, Znhit6, Znrd2, Znrf1, Znrf2, Zpr1, Zranb2, Zscan18, Zswim6, Zswim7, Zwilch, Zwint, Zyg11b, Zzef1, Zzz3

Gene list: 14d TAA
